# LRRK2_activemutant_159_GSE36321

Organism: Homo sapiens
Source: Harmonizome dataset GEO Signatures of Differentially Expressed Genes for Kinase Perturbations
Set type: kinase perturbation
Association: gene-kinase associations by differential expression of gene following perturbation of kinase
Measurement: gene expression by microarray

Increased expression (300):
CCN1, BHLHE41, SLC25A32, TCL6, CMAHP, ITM2C, ME1, HBEGF, GYG1, TPM1, SHC1, SPON1, NPTX2, FSTL1, SPARC, NMB, PLS3, TRAF3IP2, KLF5, NID2, FILIP1L, ADAM12, MCAM, TRAF2, SEL1L3,
DTNA, CFLAR, EIF2S2, FZD1, PELO, FOXA2, SYNDIG1, RAB8A, PMP22, GALNT7, SLC7A5, OLFML2A, ARPC1B, MEIS1, CCT4, EGLN3, TOR1A, TCIM, PON2, LAMB1, MYOF, SH3BP4, ZHX2, GLIPR1, ANXA1,
P3H2, IGFBP3, LYPD1, CRIM1, CCDC106, GALNT3, HK1, CD36, RPS6KA3, PRR13, AFP, CPE, CAV1, NKX2-2, PANK4, TFPI, BID, FAM114A1, ITPA, PDGFC, TMEM100, FABP3, MET, MAFG, TAGLN2,
FAM184A, BCL2L1, ADM, DNAJC9, TNIP1, LDHB, RAD51, SHISAL1, STXBP6, TBC1D31, SDC2, PFN2, OPTN, PLPP1, ECH1, RBMS1, SAMD4A, NEFH, IL13RA2, DAB2, CUL2, PLAU, UMPS, HEY1, SAR1B,
SEC61B, HOXA4, FBXL12, RCAN2, SESN1, PCDH7, RAI14, PRC1, PPARGC1A, TRIP13, RFTN1, IDI1, SC5D, ZNF593, YARS1, SYNJ2, EMP1, ADGRG6, PTX3, SLC25A15, MEST, CYP1B1, DRAM1, FERMT2, PCSK6,
ANXA2, HMBS, DOLK, LAMP3, PDLIM2, CANX, SFXN3, RBBP7, APOBEC3B, HMGCS1, LIMCH1, GNAI1, FN1, PDIA6, RAB31, MTMR2, ROBO1, NEBL, DOK5, TMEM62, S100A2, SATB2, MN1, PLOD3, PACSIN2,
DBNDD1, LDB2, MTHFD2, CKLF, TNS3, PTDSS1, ANKRD1, TNFAIP3, PAPPA, TFPI2, STOM, GPM6B, UBC, IQGAP2, SLC39A8, MSMO1, GRIA1, LDLR, MAPRE2, SQSTM1, DCTPP1, KRT18, MYD88, MAGED1, COLEC12,
RAB27A, ANXA11, SYNE1, NSDHL, CDH6, DEPP1, ANXA3, S100A10, NACC2, NFATC1, VIM, PPP1R16B, BUB1B, COLGALT2, LPAR1, IL17A, DSP, IDE, LUM, ENO2, MAP3K1, CPS1, GULP1, NPR2, SNX7,
DDX3X, GAS7, NR6A1, EFNA5, RGS1, LASP1, RELB, BMP7, PDLIM1, CD300C, SLC2A3, EPCAM, MYO5C, NR3C1, LIFR, ACTR3, RPRM, NRG1, MXRA8, EPB41L2, CEBPD, KIF20A, HSPA9, EIF5A, MCM6,
NQO1, MSX2, STS, HSPD1, COL13A1, MDFIC, LAMC1, STK32B, COL5A1, FJX1, SCG2, BAMBI, RTN4, KDELR3, UBE2E1, RAC1, ITGB5, LMCD1, RBPMS, ANAPC13, CALCR, NBL1, PAWR, LDLRAP1, DDX21,
STAC, HES1, TRIL, SORBS2, KEAP1, FBLN1, ELMO1, LIMA1, AMOTL2, WDR1, ACTN1, LGI1, NR4A3, PLAAT1, PTPRM, LAMA5, CDKN1A, ID3, RNF6, FAM32A, ACOX2, LPIN1, CAPN9, PROS1, CYP51A1,
MAFF, LRTM1, ANKRD7, IFI6, TFF3, AIMP2, PARP2, MORC4, FGF13, CX3CL1, PSMB6, SELENOP, PENK, FTL, SLC35D2, AQP4, ATP6V1C1, HNMT, RITA1, JTB, FANCG, SPOCK1, COL18A1, FHL1, ARHGEF4

Decreased expression (300):
ID4, NAALAD2, FBXL15, EPHA3, INPP5F, GLYR1, TLL2, RNMT, ZBTB5, RAD54L2, H2BC5, CDC23, SARAF, FKBP1B, PCDHA2, RPL22, CTDSP2, TNFSF10, SCAPER, GAS1, ACSM3, TFAP2A, RCBTB2, RPL7A, ODC1,
LMTK2, PTCH1, AFTPH, PSPC1, FZD10, GPR153, PSRC1, BMP5, STAU1, SRD5A1, CA4, RTN1, ANOS1, VAX2, TLX1, CDKN1C, INTS5, EZH1, CCDC47, ZNF606, FZD7, COL1A2, ZNF177, ZFAND1, GRK5,
SLITRK5, HERC1, RB1, AMBRA1, H2AZ2, IL19, CALM1, OCEL1, DNM3, GLI3, TRAFD1, HAUS3, TSPAN31, CDK5R1, DZIP1, DCX, EFNA3, PPP3CB, IFITM1, PEX11A, SDHAP1, CDK10, H2AC6, CSAD, CDKN2A,
ARK2N, AVIL, DNAJC6, SLC2A1, NCAM1, MPHOSPH9, BBS9, TECPR2, HSDL2, CCNG1, PBX3, ING4, C14orf93, ADO, CSPG5, PGM1, DTX4, ZNF419, MAF, ATP8A1, PCDH8, MBD2, STK39, PAX6, PGBD5,
RPLP1, ZKSCAN3, EDNRB, UBE2L6, C14orf132, CLMN, NSG1, IPO7, SERPING1, ZNF638, HEXIM1, MAGEA6, NR2F1, FANCF, ARHGAP32, KDM3A, PIK3C2B, MLH3, AAK1, STMN2, MAT2B, EFS, STOML1, CYP26A1, PAN2,
FAM8A1, GUSBP11, PPIL2, ZKSCAN7, KYAT3, PHF8, ALK, DPYSL2, ENOX2, ZSCAN26, SCN3A, TSPYL4, PTPRZ1, BCAP29, VRK3, DPYSL3, FGFR3, GRSF1, DHFR, LRPPRC, SEPTIN6, RFX5, ZNF254, IZUMO4, ERLIN2,
ATF2, COG4, RALGPS1, SLN, H2BC21, TAGLN3, PAQR6, RPS6KC1, SALL2, ZNF544, RGS16, NMU, INSM1, AP3S2, IPO5, AGTPBP1, SKP1, ACKR3, PBX1, NSD3, STRADA, MAML1, MAP7, FGFR2, VPS33B,
ATP9B, SEPTIN2, PVRIG, TERF2IP, FUT9, DAG1, WDR11, MKRN1, SOCS2, HOXA2, KRTAP1-3, PLEKHM1, ANKRD27, IFNA8, GLDC, PUS7L, CRTAP, RPLP0, DGKI, PRKCB, EGR3, SLC6A8, TLN2, EFR3A, CELSR3,
ALDH3A2, PEX5, GGPS1, PPP1CC, DNAJB12, ZFYVE26, SLC25A44, ITSN1, GSPT2, MIR124-1HG, AKR1C1, SMC1A, PRMT2, LMO3, PNMA1, TPT1, SSR1, ENGASE, TTC12, COPS2, ASTN1, SFPQ, ADGRE1, IRX5, TOB2,
FNBP4, RORC, CTNNBIP1, SMARCA5, MXRA5, NSA2, SUGP2, ZSCAN32, IPO9, TMEM184B, EIF3L, GLI2, VWA5A, PAK5, LYRM9, MAPT, CCDC121, ABCD3, STMN4, EPHB2, ARHGEF6, GREB1, PRDM13, INA, GORASP2,
ARGLU1, ABAT, TFAP2B, ALDH8A1, LTA4H, NR2E1, DIDO1, EFR3B, SETBP1, BCL6, MKNK1, PAPOLA, BTG2, ZIC1, PRKAR1A, HECTD4, SPG11, SLTM, SLC24A1, PSIP1, CAND1, JAKMIP2, RAB11B, PRSS23, ZNF112,
TRAF6, RPGRIP1L, FUT8, GOLGA8B, SREK1, GEMIN8, SLC15A2, MLLT3, TCERG1, HMGCR, COX5A, MUTYH, RPL37, POGZ, CBFA2T2, MED23, TSPAN13, ANKRD6, CLGN, ANKRD26, SOX3, VPS13C, FAM149B1, ADCY1, NR2F2

Study: GSE36321
Link: http://www.ncbi.nlm.nih.gov/geo/query/acc.cgi?acc=GSE36321
